Organism: Homo sapiens
Source: Harmonizome dataset LINCS L1000 CMAP Chemical Perturbation Consensus Signatures
Set type: small molecule perturbation
Association: gene-small molecule associations by differential expression of gene following small molecule perturbation
Measurement: gene expression by L1000 assay

Increased expression (59):
ZNF550, XIC, CHMP4A, ST8SIA1, NME1, TRIM48, FZD5, GDF11, SLC5A4, NOX3, ZNF710, GAGE1, FPGS, GPR85, MCOLN1, COPB2, CD96, FGF12, KPNA1, BAD, IL12B, ALOX15B, GAN, CCL23, DOK2,
RNH1, DYNC2H1, CCR7, IL17A, PIK3CG, BANK1, PREPL, HTR5A, P2RY1, CNTN5, SLC35B1, NPAS3, ETNK1, POP7, CYP7B1, MYF5, MAST2, NEDD8, CACNA1B, YY1, KAT7, FLRT3, IFNA6, IL2, CSN1S1,
SERPINB5, SINHCAF, LAMP3, THAP11, GPR183, PLA2G7, U2SURP, SIAH2, FLI1

Decreased expression (62):
- PTK2 (protein tyrosine kinase 2)
- HSD17B10 (hydroxysteroid 17-beta dehydrogenase 10)
- DUSP13B (dual specificity phosphatase 13B)
- RPLP1 (ribosomal protein lateral stalk subunit P1)
- ACOT9 (acyl-CoA thioesterase 9)
- RPS13 (ribosomal protein S13)
- TMEM140 (transmembrane protein 140)
- DUSP3 (dual specificity phosphatase 3)
- CLTCL1 (clathrin heavy chain like 1)
- RBM19 (RNA binding motif protein 19)
- RPL28 (ribosomal protein L28)
- SYNC (syncoilin, intermediate filament protein)
- FTL (ferritin light chain)
- FNDC11 (fibronectin type III domain containing 11)
- LRRC36 (leucine rich repeat containing 36)
- RPL9 (ribosomal protein L9)
- SLC25A3 (solute carrier family 25 member 3)
- ZNF778 (zinc finger protein 778)
- ZP2 (zona pellucida glycoprotein 2)
- LMO2 (LIM domain only 2)
- ASGR1 (asialoglycoprotein receptor 1)
- GALNT8 (polypeptide N-acetylgalactosaminyltransferase 8)
- PTGIR (prostaglandin I2 receptor)
- ACR (acrosin)
- ALG3 (ALG3 alpha-1,3- mannosyltransferase)
- LYN (LYN proto-oncogene, Src family tyrosine kinase)
- ENPP1 (ectonucleotide pyrophosphatase/phosphodiesterase 1)
- VPS33B (VPS33B late endosome and lysosome associated)
- GBX1 (gastrulation brain homeobox 1)
- IL19 (interleukin 19)
- GNL3L (G protein nucleolar 3 like)
- OXT (oxytocin/neurophysin I prepropeptide)
- RPS29 (ribosomal protein S29)
- RPS5 (ribosomal protein S5)
- BTF3 (basic transcription factor 3)
- OCM2 (oncomodulin 2)
- SUPV3L1 (Suv3 like RNA helicase)
- RACK1 (receptor for activated C kinase 1)
- TRPV1 (transient receptor potential cation channel subfamily V member 1)
- DNMBP (dynamin binding protein)
- NUP160 (nucleoporin 160)
- RPL7A (ribosomal protein L7a)
- QRICH1 (glutamine rich 1)
- CLDN14 (claudin 14)
- OXA1L (OXA1L mitochondrial inner membrane insertase)
- WWC3 (WWC family member 3)
- CHRNG (cholinergic receptor nicotinic gamma subunit)
- RPS4Y1 (ribosomal protein S4 Y-linked 1)
- KISS1 (KiSS-1 metastasis suppressor)
- PRLH (prolactin releasing hormone)
- RPS3A (ribosomal protein S3A)
- APOH (apolipoprotein H)
- MICAL2 (microtubule associated monooxygenase, calponin and LIM domain containing 2)
- AFP (alpha fetoprotein)
- SLC28A3 (solute carrier family 28 member 3)
- CREB3L2 (cAMP responsive element binding protein 3 like 2)
- RPL15 (ribosomal protein L15)
- GNG11 (G protein subunit gamma 11)
- ZNF44 (zinc finger protein 44)
- CHRM4 (cholinergic receptor muscarinic 4)
- EXTL1 (exostosin like glycosyltransferase 1)
- MFSD11 (major facilitator superfamily domain containing 11)

Gene set: BRD-K27401646
